Gene set: 5155877-6569
Species: Homo sapiens
Database: Harmonizome dataset CMAP Signatures of Differentially Expressed Genes for Small Molecules
Set type: small molecule perturbation
Association: gene-small molecule associations by differential expression of gene following small molecule perturbation
Measurement: gene expression by microarray

Increased expression (100):
- ADAMTS1 (ADAM metallopeptidase with thrombospondin type 1 motif 1)
- ADCY6 (adenylate cyclase 6)
- ADM (adrenomedullin)
- AEN (apoptosis enhancing nuclease)
- AKR1B10 (aldo-keto reductase family 1 member B10)
- AKR1C1 (aldo-keto reductase family 1 member C1)
- AKR1C2 (aldo-keto reductase family 1 member C2)
- ALDH3A1 (aldehyde dehydrogenase 3 family member A1)
- AMIGO2 (adhesion molecule with Ig like domain 2)
- ANGPTL4 (angiopoietin like 4)
- AP1AR (adaptor related protein complex 1 associated regulatory protein)
- AP2A2 (adaptor related protein complex 2 subunit alpha 2)
- APP (amyloid beta precursor protein)
- ARPP19 (cAMP regulated phosphoprotein 19)
- B4GALT7 (beta-1,4-galactosyltransferase 7)
- BRF2 (BRF2 general transcription factor IIIB subunit)
- CACTIN (cactin, spliceosome C complex subunit)
- CALU (calumenin)
- CEP350 (centrosomal protein 350)
- CHST3 (carbohydrate sulfotransferase 3)
- COMMD10 (COMM domain containing 10)
- CRK (CRK proto-oncogene, adaptor protein)
- CRY2 (cryptochrome circadian regulator 2)
- DBN1 (drebrin 1)
- DGCR11 (DiGeorge syndrome critical region gene 11)
- DNAJB4 (DnaJ heat shock protein family (Hsp40) member B4)
- DNM2 (dynamin 2)
- FABP4 (fatty acid binding protein 4)
- FXR2 (FMR1 autosomal homolog 2)
- GALK2 (galactokinase 2)
- GDE1 (glycerophosphodiester phosphodiesterase 1)
- GLRB (glycine receptor beta)
- GPHN (gephyrin)
- GULP1 (GULP PTB domain containing engulfment adaptor 1)
- HERPUD1 (homocysteine inducible ER protein with ubiquitin like domain 1)
- HMOX1 (heme oxygenase 1)
- HRH1 (histamine receptor H1)
- IFI44L (interferon induced protein 44 like)
- IFNGR1 (interferon gamma receptor 1)
- IRS2 (insulin receptor substrate 2)
- ITGA2 (integrin subunit alpha 2)
- KCNG1 (potassium voltage-gated channel modifier subfamily G member 1)
- KCNK1 (potassium two pore domain channel subfamily K member 1)
- KDM2A (lysine demethylase 2A)
- KLF6 (KLF transcription factor 6)
- LARP4B (La ribonucleoprotein 4B)
- LRRN2 (leucine rich repeat neuronal 2)
- LSM4 (LSM4 homolog, U6 small nuclear RNA and mRNA degradation associated)
- LYPD3 (LY6/PLAUR domain containing 3)
- MAP3K9 (mitogen-activated protein kinase kinase kinase 9)
- MFN2 (mitofusin 2)
- MORC2 (MORC family CW-type zinc finger 2)
- MPDZ (multiple PDZ domain crumbs cell polarity complex component)
- MPZL1 (myelin protein zero like 1)
- NCK1 (NCK adaptor protein 1)
- NECAB3 (N-terminal EF-hand calcium binding protein 3)
- NHEJ1 (non-homologous end joining factor 1)
- OCRL (OCRL inositol polyphosphate-5-phosphatase)
- PHLDA3 (pleckstrin homology like domain family A member 3)
- PHLPP2 (PH domain and leucine rich repeat protein phosphatase 2)
- PLCH1 (phospholipase C eta 1)
- PLIN2 (perilipin 2)
- POLR2E (RNA polymerase II, I and III subunit E)
- POR (cytochrome p450 oxidoreductase)
- PPARD (peroxisome proliferator activated receptor delta)
- PRMT2 (protein arginine methyltransferase 2)
- RAB31 (RAB31, member RAS oncogene family)
- RAB3B (RAB3B, member RAS oncogene family)
- RASSF1 (Ras association domain family member 1)
- RNF126 (ring finger protein 126)
- RNF24 (ring finger protein 24)
- SBF1 (SET binding factor 1)
- SF3A1 (splicing factor 3a subunit 1)
- SH2D4A (SH2 domain containing 4A)
- SLC30A1 (solute carrier family 30 member 1)
- SLC7A11 (solute carrier family 7 member 11)
- SMG7 (SMG7 nonsense mediated mRNA decay factor)
- SNAPC4 (small nuclear RNA activating complex polypeptide 4)
- SQSTM1 (sequestosome 1)
- SUPT20H (SPT20 homolog, SAGA complex component)
- TAB2 (TGF-beta activated kinase 1 (MAP3K7) binding protein 2)
- TBC1D12 (TBC1 domain family member 12)
- TEDC2 (tubulin epsilon and delta complex 2)
- TMEM131L (transmembrane 131 like)
- TMEM97 (transmembrane protein 97)
- TNKS (tankyrase)
- TPD52L1 (TPD52 like 1)
- TRIM16 (tripartite motif containing 16)
- TSKU (tsukushi, small leucine rich proteoglycan)
- TSPAN4 (tetraspanin 4)
- TXNRD1 (thioredoxin reductase 1)
- UBE4B (ubiquitination factor E4B)
- USB1 (U6 snRNA biogenesis phosphodiesterase 1)
- USF2 (upstream transcription factor 2, c-fos interacting)
- WASF3 (WASP family member 3)
- YRDC (yrdC N6-threonylcarbamoyltransferase domain containing)
- ZNF148 (zinc finger protein 148)
- ZNF24 (zinc finger protein 24)
- ZNF473 (zinc finger protein 473)
- ZSCAN31 (zinc finger and SCAN domain containing 31)

Decreased expression (99):
- APBB3 (amyloid beta precursor protein binding family B member 3)
- IL1RAPL2 (interleukin 1 receptor accessory protein like 2)
- WDR13 (WD repeat domain 13)
- LMNB1 (lamin B1)
- NR3C2 (nuclear receptor subfamily 3 group C member 2)
- IREB2 (iron responsive element binding protein 2)
- UNC13A (unc-13 homolog A)
- PDE12 (phosphodiesterase 12)
- CCNT1 (cyclin T1)
- TMEM187 (transmembrane protein 187)
- LRRK1 (leucine rich repeat kinase 1)
- H1-4 (H1.4 linker histone, cluster member)
- CHMP1A (charged multivesicular body protein 1A)
- CLIP4 (CAP-Gly domain containing linker protein family member 4)
- RIN1 (Ras and Rab interactor 1)
- MRPL28 (mitochondrial ribosomal protein L28)
- H4C3 (H4 clustered histone 3)
- OLFML2A (olfactomedin like 2A)
- GUSBP3 (GUSB pseudogene 3)
- KDM4D (lysine demethylase 4D)
- TRIM45 (tripartite motif containing 45)
- FSD1 (fibronectin type III and SPRY domain containing 1)
- RPL23AP32 (ribosomal protein L23a pseudogene 32)
- SLITRK5 (SLIT and NTRK like family member 5)
- AP1G2 (adaptor related protein complex 1 subunit gamma 2)
- RNF126P1 (ring finger protein 126 pseudogene 1)
- GTPBP2 (GTP binding protein 2)
- C1QTNF1 (C1q and TNF related 1)
- NPIPB15 (nuclear pore complex interacting protein family member B15)
- DNAJC12 (DnaJ heat shock protein family (Hsp40) member C12)
- RNF122 (ring finger protein 122)
- SCD5 (stearoyl-CoA desaturase 5)
- KIFC1 (kinesin family member C1)
- GTF2A1 (general transcription factor IIA subunit 1)
- MRM1 (mitochondrial rRNA methyltransferase 1)
- ASB7 (ankyrin repeat and SOCS box containing 7)
- OR1D2 (olfactory receptor family 1 subfamily D member 2)
- DHRS3 (dehydrogenase/reductase 3)
- TWIST1 (twist family bHLH transcription factor 1)
- MXD3 (MAX dimerization protein 3)
- GBA1LP (glucosylceramidase beta 1 like, pseudogene)
- SMR3A (submaxillary gland androgen regulated protein 3A)
- PCDH12 (protocadherin 12)
- SIRT2 (sirtuin 2)
- RIGI (RNA sensor RIG-I)
- CAND2 (cullin associated and neddylation dissociated 2 (putative))
- FGL1 (fibrinogen like 1)
- PBLD (phenazine biosynthesis like protein domain containing)
- BIRC3 (baculoviral IAP repeat containing 3)
- APH1A (aph-1A gamma-secretase subunit)
- ABI3BP (ABI family member 3 binding protein)
- CNKSR2 (connector enhancer of kinase suppressor of Ras 2)
- MAN2C1 (mannosidase alpha class 2C member 1)
- CDK3 (cyclin dependent kinase 3)
- B4GALNT1 (beta-1,4-N-acetyl-galactosaminyltransferase 1)
- RNF125 (ring finger protein 125)
- WFDC2 (WAP four-disulfide core domain 2)
- PRR15L (proline rich 15 like)
- NDP (norrin cystine knot growth factor NDP)
- PARM1 (prostate androgen-regulated mucin-like protein 1)
- ENTPD5 (ectonucleoside triphosphate diphosphohydrolase 5)
- FCGR2A (Fc gamma receptor IIa)
- NHLRC2 (NHL repeat containing 2)
- MDFI (MyoD family inhibitor)
- EYA4 (EYA transcriptional coactivator and phosphatase 4)
- TPCN1 (two pore segment channel 1)
- AFAP1 (actin filament associated protein 1)
- POLH (DNA polymerase eta)
- MKS1 (MKS transition zone complex subunit 1)
- C8ORF60
- RAD54L2 (RAD54 like 2)
- GABRB2 (gamma-aminobutyric acid type A receptor subunit beta2)
- JHY (junctional cadherin complex regulator)
- C1QTNF3 (C1q and TNF related 3)
- CNKSR1 (connector enhancer of kinase suppressor of Ras 1)
- PODNL1 (podocan like 1)
- MN1 (MN1 proto-oncogene, transcriptional regulator)
- TNFRSF8 (TNF receptor superfamily member 8)
- RIPK1 (receptor interacting serine/threonine kinase 1)
- SH2D2A (SH2 domain containing 2A)
- ACBD4 (acyl-CoA binding domain containing 4)
- HOXA1 (homeobox A1)
- LIMS2 (LIM zinc finger domain containing 2)
- NIPAL2 (NIPA like domain containing 2)
- SECISBP2 (SECIS binding protein 2)
- H1-3 (H1.3 linker histone, cluster member)
- CADPS2 (calcium dependent secretion activator 2)
- KPTN (kaptin, actin binding protein)
- ATAD5 (ATPase family AAA domain containing 5)
- PAK3 (p21 (RAC1) activated kinase 3)
- HIRA (histone cell cycle regulator)
- SPRR2B (small proline rich protein 2B)
- PMCHL1 (pro-melanin concentrating hormone like 1 (pseudogene))
- PEX26 (peroxisomal biogenesis factor 26)
- TNFSF12 (TNF superfamily member 12)
- IGFLR1 (IGF like family receptor 1)
- PLPP3 (phospholipid phosphatase 3)
- ZSCAN26 (zinc finger and SCAN domain containing 26)
- RBM42 (RNA binding motif protein 42)
